# CPC012 SKB 24H-BRD-A20697603-10.0

Organism: Homo sapiens
Source: Enrichr library LINCS L1000 Chem Pert
Set type: genes differentially expressed after treatment with a drug or compound
Resource: https://clue.io/

Up-regulated or higher (39):
BSPRY, MELK, ADAMTS7, NBR1, DVL1, C6orf62, DHFR, CAPN11, CHMP6, UBQLN2, PTK2B, MAP2K2, ATG4B, HFE, DICER1, ITPR3, TIMP2, NREP, EML3, HSPH1, ZNF586, PHGDH, BBX, KRT4, TCP10L3,
UBE3B, CCL25, MEIS3P1, PKP3, ELAC2, CYP46A1, NCR3, PTPRJ, HUNK, IGHM, HSP90B1, NPM1, DDX28, CENPC

Down-regulated or lower (86):
ATG3, CYP2C9, ISG20, PLEKHH3, HESX1, IFNW1, CD164, ACO2, CDC14A, H2BC5, ZYX, RADX, CHD7, RBCK1, TMT1A, CD7, CCL5, P2RY2, CCZ1, LAMB4, CMPK1, ZNHIT3, ATP8A1, ZNF783, CHD8,
DLEC1, ADM, CPNE3, GDPD5, P2RY14, PLK1, FTH1P5, AKT3, ZNHIT2, EGFR, NAV2, ASAP3, ZSCAN12, KYAT3, DHRS7, OPRM1, CHRNA4, ZNHIT6, GGA1, NUP133, ATF4, GNAI3, ABHD5, ALDH7A1, LCOR,
IKBKB, CASP10, COPZ1, CDH6, KDELR3, TOP2A, TESK1, BID, GLP2R, EYA2, PPFIBP2, CD3E, GABRP, B9D2, BLOC1S1, ZNF787, EHMT1, ITGBL1, ZNF79, ZSCAN16, BLCAP, DDAH1, FAM163A, CACNB1, AKT1,
NTRK2, CASKIN2, BCLAF1, IQGAP1, SLC26A1, CD52, IDH3A, ACSBG1, ZZEF1, EGOT, ALDH4A1
